Gene set: CPC005 MCF7 6H-ly-294002-10.0
Species: Homo sapiens
Database: Enrichr library LINCS L1000 Chem Pert
Set type: genes differentially expressed after treatment with a drug or compound
Resource: https://clue.io/

Up-regulated or higher (15):
BIRC2, CAPN10, CDC14A, DCAF11, DECR1, EI24, ELP4, FSD1, HSPA13, KCNK7, MIS18A, NAV2, NPRL3, PPFIBP2, PPIA

Down-regulated or lower (25):
- ABCA5 (ATP binding cassette subfamily A member 5)
- GPC4 (glypican 4)
- DHRS2 (dehydrogenase/reductase 2)
- ZNHIT2 (zinc finger HIT-type containing 2)
- CDC40 (cell division cycle 40)
- GUF1 (GTP binding elongation factor GUF1)
- CMPK1 (cytidine/uridine monophosphate kinase 1)
- ZNHIT6 (zinc finger HIT-type containing 6)
- SH3BP5 (SH3 domain binding protein 5)
- ZNF79 (zinc finger protein 79)
- CAT (catalase)
- MELK (maternal embryonic leucine zipper kinase)
- GUCY1B1 (guanylate cyclase 1 soluble subunit beta 1)
- CYLD (CYLD lysine 63 deubiquitinase)
- FNBP1 (formin binding protein 1)
- GPR65 (G protein-coupled receptor 65)
- EED (embryonic ectoderm development)
- ZNF783 (zinc finger protein 783)
- BSPRY (B-box and SPRY domain containing)
- PPP1CA (protein phosphatase 1 catalytic subunit alpha)
- TIMM9 (translocase of inner mitochondrial membrane 9)
- ANKRD36BP2 (ankyrin repeat domain 36B pseudogene 2)
- CPNE3 (copine 3)
- DNAL4 (dynein axonemal light chain 4)
- INPP1 (inositol polyphosphate-1-phosphatase)
